# CPC002 VCAP 6H-h-9 dihydrochloride-10.0

Organism: Homo sapiens
Source: Enrichr library LINCS L1000 Chem Pert
Set type: genes differentially expressed after treatment with a drug or compound
Resource: https://clue.io/

Up-regulated or higher (27):
EPS8L1, NOX5, DUSP1, CALU, AOX1, CCDC22, CDK10, ATXN2L, NUBP2, AHCYL2, LDHC, AKAP13, CAT, SRCAP, CALD1, ITCH, ARID4B, LOC100508797, DYNC1LI2, EFNA5, CENPN, PPP2R5D, RNF19A, LIG3, CREBBP,
ECEL1, RC3H2

Down-regulated or lower (21):
GRM4, TRIB1, GUSBP11, FER, SNTB2, FAM149B1, IL1B, CASP6, OGT, CCNH, KLHL21, ST7, ZSCAN12, ZNF79, PGRMC1, GATA3, RPA1, FEM1B, ZYX, CAPNS1, TMEM258
